Compound: 0175029-0000 (part 2 of 2)
Species: Homo sapiens
Database: DSigDB
Evidence: expression signature from Connectivity Map microarrays

Down in PC3 cells, continued:
MRPL58, MRM2, SKIL, ABL1, EXOSC8, FUT1, ARHGAP5, TENT4A, POLQ, TANK, RPF1, CYREN, FAF2, STX3, MOCOS, LIN37, HCCS, PIMREG, UTP6, PLXNA1, RMND1, ZNF302, BCOR, CDS1, TTLL5,
ZFHX4, TRAF6, PRCC, CDC25B, SMAD5, KMT5B, DDX52, PRRC1, SNORD84, HOXC13, AUNIP, TOR1B, CDK5RAP1, SNAI2, PEX3, MDN1, SETDB1, AKAP1, HPS6, KRI1, DSCC1, TEDC2, CLP1, LINC00339, SMPDL3A,
NRF1, PYCR3, GRPEL1, BRF1, OPA3, EXOC1, IER5, DIDO1, AFTPH, PFDN4, LOC101060389, PUM1, THBS1, BRD8, PMM2, CPT2, SLC1A4, DET1, EIF4A1, HPF1, ULK1, TSC1, SIAH2, LRIG2, SPIN2B,
KIAA0586, ZNF250, STX5, EPPK1, NR2C1, GATA6, PCNX2, UTP18, NELFA, WDR48, STAM2, TRAIP, MRPL46, MBP, PLK1, CTNS, BPGM, RNF114, WBP4, DNAJC16, UBAP1, XPC, GOLPH3, LOC100630923, IRF2,
ZNF263, SRC, POGZ, CCZ1B, KLF2, DAAM1, FAM168A, PRMT2IP, BICD2, ZNF432, HUS1, U2AF1, KCNG1, NFATC3, IL1B, TRIM26, SYNM, TPBG, RALB, MTMR9, SLC25A14, ZNF625-ZNF20, CCT2, MOSPD1, DDX56,
SART3, FOSL1, NKIRAS2, TNRC6B, AZI2, PDCD11, SMURF2, ARSJ, SNORD95, AP1G1, KDM6A, DHRS7, SINHCAF, SLC29A3, PKNOX1, PPP1R8, KEAP1, PPP1R3D, TCEAL9, TUBB2B, ACBD3, DLEU2, CCDC15, BCL10, GTF2H2,
ARID5B, DDX39B, RP2, PSRC1, TMEM39A, LARP4, NBPF10, WWC1, METTL2B, LTN1, NUFIP1, MRTFA, ABCF1, CDK9, H3C1, SKA1, MCL1, CIRSR, ZNF468, ELP3, UPF2, RGS14, TXNL4B, NR2F1, NDEL1,
KRIT1, ORC5, YAF2, PAGR1, PNO1, AURKAP1, CTDP1, MAD1L1, TARDBP, SEC16A, APBA3, PPP1R10, PIM2, FBXL14, MCM9, AMBRA1, SCNM1, CDKN2AIP, PLAGL1, JRK, ZKSCAN1, NRIP1, SEPHS2, ZNF254, TMEM268,
ACAP2, ERCC6, FASTKD2, RBM12, HEY1, ZNF512B, IFT38, VAPA, GTF2IRD1, USP1, OSBPL9, SNORD10, BRCA2, SNORA73A, PUS3, FSBP, STK38, CTCF, SECISBP2L, RNF19A, TRHDE, GATA3, ID2, SCARNA16, MRPS11,
PMPCA, NDST2, CHKA, TBCCD1, NHEJ1, TWNK, CYBC1, LPCAT1, SNORD86, XYLT2, SNORA63, LDB1, ASAP1-IT1, POLR3B, ATAD2B, IL11, PNN, PCDHA13, MRGBP, OBI1, LGR4, H4C4, MAGEH1, MROH7-TTC4, ACKR3,
KIF2C, GJC1, HES1, PALS1, MFN1, ANKRD46, JADE3, ZBTB3, EXOG, PDCD10, FZD5, SLC25A32, RIOK3, PEX14, KIF20B, AFG3L2, HILPDA, PRKAG2, STEEP1, VAMP4, H4C14, ZMIZ1, ZFYVE16, ACOX3, NVL,
FNTA, SNX4, KIF14, NAA60, MRPL15, MIR1306, DYNC2LI1, RACK1, ABT1, C1orf50, REXO4, CXXC1, MAEA, CSTF1, MAPK7, TTPAL, H3C11, C2orf42, TFB1M, NBPF15, NLK, SF1, LPAR2, ETS2, IBTK,
MEX3C, PLPP3, RAB3GAP2, RBM34, TIAL1, IP6K2, PCTP, ASB13, TSC22D1, CSNK1D, SDF2, FEN1, TCF7L1, ZHX2, HMOX2, SHANK2, FLRT3, FOXK2, PPCDC, KLF12, C1QTNF3, TAF5L, SLC1A1, FOXJ2, FBXO46,
UMPS, GEM, NFYB, CRTC3, ZNF85, SNORD2, ANKRD36B, SMG8, MSL2, AVL9, SNORA67, FAM131A, MTO1, SETD1B, SLC43A1, ANKRD40, DNA2, JUND, STAU1, ATP5MF-PTCD1, RIT1, HOOK2, ARHGEF3, KLF4, OSBPL11,
PLAGL2, RRS1, EIF3J, SNX16, CHD1, TTC4, DR1, CPSF6, RMI1, UBE2G1, BAIAP2, ZFP36, MAP3K4, ZDHHC18, MBIP, EPS15L1, AGFG1, APPBP2, SPECC1L, NOAZFP, RAD51, ANKLE2, ANKRD17, SLC25A28, MYBL1,
TMEM11, PIBF1, RAB20, SAFB2, DDX17, TENT5A, APTX, FIRRM, ATXN7, PHLDA1, ZBTB35, PPWD1, GOLGA8EP, EDC3, ZNF32, THBD, NFIL3, TSLIG3A, WDCP, STXBP3, ZNF44, ZBTB18, TOPORS, DCUN1D1, RUFY1,
DCAF8, WAPL, MARK3, GLT8D1, SENP2, ROR1, C6orf120, GPER1, PAF1, APEX2, SIRT7, GGNBP2, RGPD5, TINF2, MED4, EMSY, PTHLH, TTC27, DHX30, RBM38, RB1CC1, PRPF39, RXRA, NBPF14, LAMTOR3,
FKBP15, CENPE, ZNF365, PPARG, UVRAG, ZNF33B, MAPK6, LRP12, ZNF586, WHR1, ALG5, DUSP6, PFKFB2, NAT10, RALGAPA1, SLC25A38, TMEM184C, TNFAIP1, TSSK2, SETD2, INHBA, TRIB3, FBXL18, TEX10, ELL3,
FHL2, SLC31A2, BAK1, NSUN5, PCDHA8, NMI, C2CD3, STC1, MMACHC, DDX27, ZBTB7A, ZBED8, NOP56, RABEP2, CHTOP, CYLD, PAXIP1, NUDT4B, IRS2, CEMIP2, CDKN2C, SPC25, NBPF12, ZC3H3, MAD2L1BP,
HSPA1B, LYSET, TRMO, RARS1, MNT, GART, NASP, C2orf68, NOC4L, FOXO3B, MOB4, NIPBL, CYP20A1, IVNS1ABP, AKIP1, IFT25, INTS13, APAF1, ZNF672, PAK1IP1, GTF3C4, PELI1, PRPSAP1, STK17B, TMEM39B,
ZNF592, PHF21A, USP36, IFIT1, DHX29, SLC25A12, ZNF14, IL17RA, AFG2B, MRPL9, GTF2H3, RNF8, KIAA0232, POLR2J4, PCDHAC1, MZT2B, ITGB1BP1, FAM222B, SP110, SLC30A1, ARCN1, EIF2AK3, PPP2R5B, GOLGA8CP, GOLGB1,
CCNE1, CASZ1, AVPI1, PTBP2, UNKL, PCDHA9, CRBN, TDRD7, DDX3X, GRHL2, ERCC3, PSMA5, MKRN4P, MRPL16, XPA, COG7, TSSC4, YARS2, RNFT1, MACF1, ZNF217, EXOSC2, EPN3, RPL36A-HNRNPH2, KIAA0753,
ZFX, IRF2BP1, SAC3D1, AMACR, ERBIN, BNIP1, SNIP1, DUSP4, NECTIN3, ZNF587, ANKRD26, EOLA2, STK38L, BCORL1, DNMBP, SYNCRIP, CRK, GDAP2, EGFR, LINC00597, ZNF292, CPSF7, PRIM1, GORASP2, SCHIP1,
RPRD2, MED6, ZNF559-ZNF177, MCMBP, POFUT2, PIK3R4, RBM5, POGLUT2, TES, AP1AR, BLZF1, ITPRID2, HMGCR, PQBP1, MRPS18A, MRM3, TBC1D2B, DKK1, HSF2, WHRN, GLCE, ZNF212, CBR3, MPHOSPH10, CILK1,
PUF60, VPS37C, ZSCAN26, PAFAH2, H3C2, GIGYF2, PRUNE1, LOC729966, WTAP, DCAF15, MLPH, MPZL1, RBM23, NOC3L, SGF29, GLMN, CYTH2, ZFP36L1, TMA16, EIF4A3, ST3GAL1, RBM14, MED22, SHOC2, ING1,
NAT1, ELF4, SEC24D, UBAP2, PKN2, RIPK2, DGCR2, MTF1, MTRF1, ZBTB11, LSM14A, SOCS6, UBXN7, TBC1D31, OSBPL3, DPF2, RAB8B, SNAPC1, SH3GLB1, RLF, H4C11, ZNF696, GEMIN6, PDF, ZKSCAN4,
OTULINL, NFATC1, PIAS1, GCLM, VPS4B, LEMD3, CITED2, KIF20A, CDC7, FTSJ3, CDC25A, LUC7L, SMIM8, GRK5, SPEN, STK24, ATRN, ADPRM, FRYL, NOD1, RETREG1, EIF4E2, ACP6, TMEM267, SHLD2,
LHFPL2, SPHK1, METTL3, EPHA1, ANKRD49, C6orf47, PTCH1, GBX2, PDGFB, TMEM243, ANAPC2, RNF126, PUM2, PTPRR, E2F8, CRKL, TRAF3IP2, CDK17, FBXO3, ZFP36L2, BAG3, PRELID3B, TIMM17A, OSBPL2, NAA40,
ETV5, FUT8, ERCC6L, USP3, IRGQ, PCGF1, SEC62, GGA3, MYO1B, PPIF, RBL1, LDLRAP1, SNRNP35, STOML1, SGK3, GHR, TNFAIP8L2-SCNM1, SNX24, ERF, LOC100272216, PLEC, FZR1, TOMM70, KDM4A, DIPK1A,
WRAP73, SNHG20, SUPT7L, DMTF1, RIOK2, SP3, ADO, ZMYM2, CASP8AP2, TOX, BNC2, ANKZF1, ARMC8, MCM3AP-AS1, FAT4, CCRL2, USP34, PRKCZ, CTDSP1, H4C13, CCNG2, ABHD6, AMOTL2, MRPS30, ARFGAP3,
GEMIN2, KIF11, H3C12, PSMD5, ZNF652, C3orf52, MAIP1, LOC100289097, FOSL2, HOMER1, ANAPC10, PRDX2, SPOP, SNRNP40, MAK16, OSGEPL1, DPM1, FANCE, GPN2, GSPT2, TJP1, MAT2A, ICE2, MIOS, CAPRIN2,
KIFC1, YWHAH, WDR74, TTC33, NAMPT, SLC52A2, ZNF473, ZSCAN16, CLDN14, ABCA11P, UFL1, GRB10, FADD, RGS4, ZNF408, VAPB, DUSP11, MVK, ASB8, EIF5, ZNF329, TACC2, SLC35D1, PIP5K1A, QRSL1,
POGK, TNFAIP8, EEF1E1, SOX4, CTBP2, HIC2, TUG1, CDC34, DYRK1A, ZNF701, TTI1, BICC1, RUNX1, BICD1, KLF5, ZC3H4, RDX, TERF2, SNAPC4, PAFAH1B1, RIOX2, SMAD3, ARMCX3, PLEKHA2, INTS5,
THUMPD1, CRY1, KNOP1, CD2BP2, ABTB2, TMEM131L, FBXO11, SLC36A1, KLHL24, SKP2, EIF4A2, GAPVD1, AEN, MRPS35, EP300, LRRC8B, MED13, SWAP70, NPAT, AHI1, PACSIN2, ST3GAL6, DUSP7, ING2, MKI67,
TXNIP, ID4, COX20, CYP26B1, H3C3, CDC42SE1, ZNF318, USP12, SNW1, LIAS, DNAJB9, ETAA1, CRYBG2, KIF22, RCAN3, ZNF335, EPN2-IT1, HSD17B11, ZNF22, GJB3, GCA, NBN, LMO4, SDHAF1, DIABLO,
PPM1A, ZNF134, HLX, SNRK, NAT9, KIF2A, DCAF4, TRAPPC14, GPATCH2, HIVEP1, RIGI, CSTF3, CDC42EP4, CNOT4, ARL14, MIR943, ZNF23, CLK3, GTPBP3, N4BP2L2, SERTAD3, MEIS1, GTF2H2B, CERT1, PLEKHG3,
FJX1, TMF1, RPL37A, SMAD7, RFX7, SIM2, SEMA4C, RABIF, RCOR3, CISH, TOB2, CNOT9, DCUN1D2, NKX3-1, THAP3, TRIM24, ZMYM4, CSRNP2, JMJD6, ZDHHC11, ZKSCAN5, SLC25A37, PLEKHM1, PRDM2, EPM2AIP1,
SETMAR, MRPS2, AATF, FZD3, LOC642846, ZNF821, SMURF1, USP24, DNAJA2, MIS18BP1, CHMP7, ZC2HC1A, SIN3B, EDEM3, PCNT, YJU2, TDP2, PSMC2, SLC4A1AP, PCYT1A, ZNF282, OGFR, CDCA8, ZSCAN32, MBD1,
ANKRD10, LOC79999, ZNF146, BOLA1, PHF3, TEAD3, DHX34, MBD4, DPH5, NOL12, POLI, DIXDC1, EPB41L4B, GOLGA8G, NFYC, ACIN1, CEBPD, ZNF665, BRD1, TLK2, POM121, ZBTB5, EIF4EBP3, CAMLG, PSMD7,
TMEM185B, GGCX, CASC3, PDCD6, ZNF8, PHOSPHO2-KLHL23, ZNF419, DUSP10, DAXX, CEBPG, TDRD3, HOXA11, ENC1, ISCA1, LIF, KLF7, PDE4C, CHD7, CDC42EP3, KHDC4, DLGAP4, H2AX, FAM13A, IKBKB, CALD1,
CIAPIN1, TXLNG, TSPYL4, INTS7, ARHGEF7, CSGALNACT2, ATG101, MTSS1, LOC101060363, FASTKD5, PLPP1, PUDP, EXOSC4, PLCL2, TSTD2, STRADA, BIK, H1-10, SRSF5, GNL3, TRIM5, MTERF3, SATB2, BANP, TRA2A,
NUP85, KRT19, CEP152, RHBDF2, C1GALT1, PPP1R26, TNKS2, DNAJA3, PDHX, ACVR1, EN1, DENND5B, RPUSD2, CHUK, ADORA2B, FAAP24, AKIRIN1, DCLRE1B, NCBP3, HSPA1A, UTP14A, MON1B, B3GNT2, LRRC1, NR2C2,
PEX11B, STYK1, MPP3, PDE4DIP, H4C9, GPALPP1, POU2F1, BICRA, MROH7, SLC37A1, EIF2B4, STC2, PPP4R3A, NR2F2, H4C16, NUSAP1, PLCXD1, NPEPPS, BRIP1, PCGF3, ZNF562, ARHGEF28, POLR1E, NKRF, H3C8,
COA7, MYNN, MCAT, PCDHA6, TACC3, EPN2, ZNF189, FZD4, ZNF764, RASA4, PANX1, CDKN1B, MTCL1, SNRPA1, DYRK3, HSPBAP1, SNUPN, MTUS1, CENPA, SLC35G2, CHSY1, FGFR1, RAB4B-EGLN2, DAB2, AURKB,
POLR3E, USP33, NOL7, RSAD1, COIL, BTN2A2, MFF, SNORD14C, SEC23B, NSD1, WWP2, PLAU, ARID1A, HNRNPH2, RAPGEF2, RTF1, HNRNPDL, ABCC10, SEC22A, DDX23, FBXL12, LINC00921, TRIM27, PPP2R3A, FST,
H4C5, UCK2, F8A1, BRCA1, PAPOLG, ALMS1, SMG1, IFNGR1, ZNF136, ANKRD27, CIAO3, ATP8B1, PLK3, RAB11FIP5, SLC16A3, BCAS2, SETX, CCSER2, PPP1R12A, MED18, PEX12, TCF20, GPR87, SUOX, GPR4,
SRRD, TRIB2, GABPA, KLHL22, TRA2B, EIF5B, EEIG1, RBM22, MAPK14, SMNDC1, DBF4B, POLDIP3, PCF11, MRPL39, AMIGO2, LOC642423, NT5DC3, MON2, MSH3, PILRB, HINFP, MOB1A, GCC1, JRKL, NR3C2,
YY1, RPL17-C18orf32, NMD3, JMJD1C, UBE2D1, MEF2A, PMS1, NAA38, PDP1, ADM, PRKD2, KIF15, EEF1D, ZSCAN5A, TOGARAM1, SCYL3, SERTAD2, HNRNPH3, RMC1, MSL1, RGS3, MED7, TRIM33, VPS37B, GTF2E1,
TERF2IP, CEPT1, MARF1, RANBP3, SMARCAL1, NT5C1B-RDH14, GRSF1, ECD, NIF3L1, DCTN4, RCOR1, LGALS8, YTHDC2, ITSN2, ATF7IP, BICRAL, ZNF500, GFOD3P, STX18, CPSF4, VRK2, DICER1, FHOD3, CCDC6, ICE1,
GFOD2, RNF31, CXCR4, TAOK3, LOC100996761, MSTO2P, TOX4, TRIB1, NUP98, NSUN3, TGIF1, TECPR2, NPAS2, ZNF3, STIL, USP7, LCMT2, RGPD6, CD58, INHBB, JARID2, AKAP13, MADD, SOCS2, LUC7L2,
RMDN1, RRN3, SOS1, HOXC6, FARSA, PER2, DGCR8, CAPRIN1, CLDND1, SMC6, MAGEF1, TOPBP1, DHX57, CHD1L, MPDZ, ARID4B, ZMYM5, KDM4D, IFT74, CEP192, ZGPAT, H1-0, KLHDC10, EBLN2, TTLL4,
H2AC7, NBEA, HJURP, PLSCR1, MPHOSPH8, PCDHA4, C1orf35, BCL2L1, C7orf25, AURKA, MED21, DNAJB1, ZNF692, CASP7, CEP97, TUBA4A, ZNF576, TCF4, ASXL2, PGAP1, SS18L2, CEP164, SHQ1, SLC25A17, PANK2,
GPHN, TPX2, GAR1, NECAP1, CCDC51, YEATS4, EAPP, ZFP30, HSD17B7, TMED5, TUBB2A, PTGFR, JADE2, PUM3, CUL1, PCDH9, CNOT8, UBR2, CCNB1, RANBP6, NCOA2, NEMP1, SOWAHC, NOP2, PXDC1,
GARRE1, ISL1, ASAP1, IGF2BP3, FOXN3, C17orf75, TRPM2, H4C8, RPP40, KLHL21, SIAH1, PPP1CC, PHLPP1, AMD1, SMAD4, TRAPPC8, SEC14L1P1, TRIM23, TMEM186, EPHB3, FIP1L1, SNRPD1, PARD3, ZNF337, ASF1A,
RIPK1, SLC4A7, DENND4C, USP47, RING1, ZNF26, SGPP1, TRIM38, RNGTT, ACD, MAML1, TRMT2A, PMS2, RNPS1, ARHGEF18, CCNJ, ZNF79, FERMT2, CREB1, TGFBRAP1, FZD1, GPATCH8, MACIR, SKI, SYNJ1,
SRP19, EFNA4, USPL1, MUM1, MAP3K9, FOXC1, GPATCH1, MT1X, POLRMT, SLC33A1, SAP130, PEX2, ATP9B, ZSCAN9, SNORD14D, ARMC1, EZH2, C11orf71, KAT6B, IRF7, DBT, SMC5, RESF1, ID3, SPRY1,
PIGA, RANBP2, DEDD, EAF2, ACACB, MECP2, FGF5, ZFAND5, DONSON, RASSF8, CHAF1B, BRD3OS, PTPRF, TGFB2, MEPCE, VPS54, WDR82, PPAN-P2RY11, RNF138, ADAMTS3, SCAF11, SPOUT1, TAF1A, TBC1D4, MGA,
CLK1, EED, ZBTB39, TNIP2, C1orf56, SLC10A3, NUP160, UBL4A, MIR3064, YTHDF2, UBR5, STIP1, GMPS, BARD1, SMG9, POP7, RINT1, SUPV3L1, WBP1L, ARFGAP1, WAC, TSEN2, IST1, FNBP4, ZZEF1,
CDK5R1, NBPF1, TEAD4, CDK7, DLG1, CKAP2, TRIP10, RAB11FIP2, PAWR, FHOD1, RREB1, AREG, XKR8, REST, RNF14, RAD9A, E2F6, NFX1, PHLPP2, RELA, SYBU, CDC37L1, AAR2, TESK2, RIN2,
MAFG, FLAD1, PITPNB, MSX1, BAMBI, DSE, TRPS1, ZNF609, CYTH1, CSTF2, ZNF232, RHOQ, ATP6V1G2-DDX39B, IRS1, REEP4, CNOT6, MAP7D1, CABYR, NBPF11, PCDHA10, CDK13, SENP6, EEF1AKMT3, ANKRD11, UBIAD1,
DNAJC17, NEDD4, IL10RB, CEP83, ID2B, ARHGAP12, RSF1, HNRNPM, ARF6, TCERG1, LAMB3, PSMD12, RAE1, MTIF2, USP6NL, LRRC37A3, HNRNPD, MAST3, SUPT20H, THSD1, KLHL26, SPATA7, CDC20, PPAN, ISG20L2,
SSBP2, LOC100653061, NSL1, NOL8, TBC1D10B, SYNRG, MICB, FPGT, SACS, TACO1, OXLD1, TTF1, MRPS31P5, AGTPBP1, FASTKD1, SAP30BP, TESK1, SNORD58B, TUBGCP5, GEMIN4, ARHGEF2, YEATS2, NUAK2, HHEX, PPIA,
RALA, ATAD5, MIR5047, MEAK7, SNORD57, INSIG1, DHRS2, ASB6, CLDN3, GPKOW, ATF4, BIRC2, TBC1D3P1-DHX40P1, NCK1, BAG4, ZBTB14, ZFYVE26, VEGFC, CDKN1A, MAU2, SNORA4, TRMT61B, TNS3, COX10, RBM4,
ZBED4, N4BP1, SYNC, STX12, CHMP1B, RCE1, C1orf174, KCTD5, RNF38, GOLGA2, SAFB, GTF2B, RGPD4, YIPF4, ZBTB43, ZZZ3, TBC1D30, MECOM, F2RL1, TBC1D13, FEM1B, MKNK2, DOCK10, BRD3, PRR3,
TRIM16, RAPGEF6, FBXL5, MRPL2, KIF23, CROCCP2, FZD7, RAP2B, DCP1A, BASP1, HS3ST1, MBD5, KIFBP, DNAAF2, CENPI, ERBB3, SAMD4A, NCAPH, UNC50, ZNF281, SEC14L1, GOLGA8DP, ERI2, CDC23, DGKD,
PUS7L, VAMP1, MARCHF7, HERPUD1, HERC1, CHST12, ST3GAL2, PGRMC2, NDUFAF4, TTC17, MED17, EXO1, NIBAN1, PIAS2, PANK3, RNF111, MAP3K14, DBF4, SNORD45C, F8A2, MTMR4, PPP1R15A, THUMPD2, EOGT, TAF7,
DDX31, MUS81, TMOD1, MAP3K3, TNFRSF10B, THAP12, ALG6, TP53BP1, PTPN4, MEN1, CLN8, BFAR, STRN3, MBNL2, MINPP1, VPS33B, E2F5, DLGAP5, MCM10, CFLAR, RAB14, SLC67A2, ZNF410, ZNF200, PLEKHA8P1,
MFAP1, SCAPER, SEC23IP, ZSCAN31, ZDHHC17, SLC35F6, WRAP53, RAB3GAP1, TIMM9, TPRA1, RND3, MSH6, ZNF142, LPCAT4, AGFG2, FAM117A, PRICKLE3, ZNF266, FAM216A, RRP8, MORC2, THAP1, POLR1C, CBLB, CTPS1,
BAZ2B, MAGI1, SCO2, MDC1, RFC1, USP32P2, ZNF45, HOXA5, SIPA1L1, HAUS3, SOCS5, GRWD1, ATXN2, MED27, PPP2CA, PAXBP1, RNF19B, MIA3, TMEM223, ABRAXAS2, CEP250, ASTE1, RNF41, CDCA3, SOS2,
HMGXB4, PBX2, PSMG1, SCAF4, GCH1, BAG5, FBXW7, RANBP9, PAQR4, MYCBP2, CLINT1, IFIT5, PIAS3, EFNB2, STK10, RBM15, GADD45A, DDX10, ZNF668, TICAM1, ARIH1, PRKX, RASA1, PDZD2, LPAR1,
ZCCHC14, TOR4A, ZC3H14, RAB9A, E4F1, SRSF10, PCDHA7, ZCCHC2, AFF1, PPAT, PPFIA1, PJA1, ZNF574, UBE2O, YTHDF3, CEBPZ, LRP6, DIP2A, NCOA6, KIF5B, SRRM1, SMARCA2, FASTKD3, BMPR1A, SEL1L2,
METAP2, HCG18, JAG1, SAXO6, TIA1, HSPA2, RUFY3, SUN1, ZFAND6, CCN1, RPS6KB1, TPR, RAD54L2, TRAF5, FZD2, PNP, ZBED5, MAP3K20, TASOR2, IQCJ-SCHIP1, KLHL20, HPS5, SS18, SLK, ZNF124,
GOLGA8A, NUP54, PGGT1B, BUB3, MIR4680, EFL1, RSRP1, NAV3, CDC27, NUP50, ACVR2A, OSGIN2, ZNF492, METTL4, NUMA1, HNRNPF, IPPK, GUSBP9, TJAP1, ESRP2, BTN2A1, CEP63, TFIP11, PRMT2, MAX,
TUBGCP3, ZNF7, NDUFAF7, LPIN2, NPC1, DNMT3B, RAD54B, BCL9, SMC4, UTP11, CXCL1, TAOK2, REV1, MYO10, NPIPB3, KCTD2, ZNF671, ZNF248, HARS2, BEX4, PLK2, SIX2, ARHGAP11A, ZNHIT6, C11orf24,
KLHDC2, SLC5A3, PLXNA2, FOXD1, KMT2B, HYMAI, CFAP298, PCBP2, LOC613037, THEM6, TRIM52, GLI2, ZFC3H1, NOVA1, RAB28, DUSP12, SVIL, INSR, CPEB1, SNORD110, FRAT2, DSN1, RBM7, SUSD6, RNF216,
NEK2, PEX1, SESN1, HMGA2, HS3ST3A1, RFWD3, YTHDF1, PCDHA3, DDX11, ACTR3B, PPP1R13B, NDE1, BCL7A, RGPD3, PPP4R1, ARHGAP8, GUSBP3, RGS19, CHURC1-FNTB, DUSP14, CLIP1, NF1, ZNF180, WASL, ACTR8,
PTGER4, NBPF7P, RAD1, IFI16, MVB12B, MACO1, RLIG1, ZNF350, RAD51C, SBNO2, TMED2, MRPS22, DDX12P, FBXO42, MNX1, MAP4K3, WDR26, WIPI1, BCL2L13, DOLK, THOC1, DHX32, ZNF557, APBB2, UGCG,
C12orf43, HEG1, BIRC3, ENTPD1-AS1, NME6, SF3A2, SREK1, GABPB1, MORC3, NFKBIE, AKAP9, PSEN1, CGGBP1, MICAL3, SUZ12, SGK1, AK2, DUSP8, TBX3, PSMF1, DDX19A, PATZ1, TSLIG2, PGF, PRPF4,
SRSF4, BPTF, ORC6, S100PBP, RABGGTB, ZNF638, ZNF638-IT1, STARD13, GTF2H4, TRAPPC2, HMMR, CSPP1, RRP1, BAG2, ARHGAP22, TRIP4, ARL4A, LUC7L3, CRNKL1, H4C6, DHX8, ZNF175, SFPQ, CD44, NACC2, FOXJ3,
EPOR, ANKHD1, RPS6KA5, TNFAIP2, MTRR, SRGAP2, MAPK1IP1L, KPNA1, FRG1, OTUB2, TFG, AIMP2, GFOD1, VWA1, CHPF2, RNF34, SEPTIN8, GPRC5A, NUS1P3, PNISR, SLC7A6, TMEM115, BCL11A, HDHD3, PSPC1,
NDC80, PRR5-ARHGAP8, TRAM2, ATP1B1, CDC42EP2, SNORD45A, WRN, SRSF6, DTX2, RBM10, PURA, ZNF804A, TNFRSF11A, CCDC93, TCAF1, TMEM70, DLEU2L, MMADHC, DAPP1, PARP12, MAMLD1, SETD4, WDR73, PLAUR, TMUB2,
SPATS2, RBM48, TROAP, CHEK1, METTL18, DCTN5, SPAST, POM121C, LONRF3, VEGFA, SMC3, HSPB8, PHF20, ADSS2, TYW1, NXF1, SRSF3, RNF113A, SEC24A, LMBR1L, PHC2, POLR3C, AMPD3, SFT2D2, ARMCX5,
MID1, PHTF1, ARFGEF2, OVOL2, PRDM4, RBMS1, RBMX2, DDX42, SIKE1, MID1IP1, POLR3F, ORC4, KDM3B, EXOC7, STAM, XRCC4, ZNF629, BAHD1, MAGOH, BNIP2, FBXL4, DNAJB12, SNORD58A, PDGFA, RIC8B,
KATNBL1, RAD17, AP5S1, PRKAA1, UBQLN2, ZFP64, TLE4, TRMU, WDR19, PGM3, INSIG2, TRIM62, PLEKHO1, WDR3, SRSF11, EXOSC10, HROB, MBD2, DDX24, NUS1, METTL5, SUZ12P1, CAMSAP2, HEXIM1, SAR1A,
SNORD45B, FXR1, TIGAR, LRRC41, KPNA2, URB2, CDK8, MAP3K5, HDAC4, KLHL9, GTPBP4, SRGAP2D, HNRNPA1, MED9, METTL13, AIMP1, CASD1, ABI1, MRPS18B, CEP57, CEP135, MGAT1, ASAP2, MED8, PEX16,
CLASP2, ARHGAP45, AGGF1, BTBD3, CHAF1A, MTM1, NFATC2IP, GOLGA8B, OXSM, KLHL23, MIEF1, PCDHA11, KCNK1, MT2A, ESS2, PROSER1, PTRH2, CAAP1, SMN1, ZBTB48, KLF11, MBNL1, CANT1, FAM13B, TLE3,
TRIM32, MEIS2, RPP38, TBC1D3, SOX12, DCAF13, GINS1, KBTBD2, CEP68, ZNF75D, APEX1, TNFRSF12A, H4C1, RPL10, COX11, TUBD1, CREBZF, COBLL1, EXTL3, EMC2, MAT2B, RPL28, RRP1B, SLC12A9, SYF2,
ADARB1, TAF11, EML1, UBC, BCL7B, SLC61A1, NAP1L2, MYD88, DMXL1, DVL2, ZNF551, IP6K1, SOX13, UAP1, ODR4, ABCD4, CTC-338M12.4, MRTFB, PRPF6, TRMT61A, BAZ1A, GIN1, QRICH1, BTAF1, TAF9,
TBC1D9, EIF1B, NNMT, TMEM177, ZNF839, ARHGAP17, DCLRE1C, PCBP1, ANGEL2, HSPA8, ANKRA2, MCM4, FICD, PRKY, DEPDC1, AKAP17A, PPRC1, DNAJC6, XRCC3, GMEB2, KIN, BMP4, NFYA, PNRC2, PRPF18,
FAS, POLR1D, NUAK1, MAPKAPK5-AS1, HOXA1, PIK3CB, TASP1, RUFY2, PNMA1, RXYLT1, DLG5, FBXO5, KBTBD4, THG1L, H4C15, DLX2, SNORA70, PALMD, ZXDC, CGRRF1, KIF1B, UTP25, TRIM13, VCPKMT, PELO,
DENND4B, ZNF207, KAZN, ZBTB24, CEP104, RRP15, RGS2, RYBP, LOC101060521, FXR2, C1orf159, POP1, ATG3, ZNF304, ZNF611, PRRC2C, ZNF443, C9orf40, TOB1, ZC3H13, NFIB, RBBP5, MFAP3, C8orf44-SGK3, MAP1S,
TBXA2R, PIGC, INTS12, ZNF324, CFAP20, GPATCH3, ITSN1, ASNSD1, QTRT2, PML, OGT, DYRK2, PI4K2A, ZNF177, ZNF669, SNORA81, EXOSC9, MRPS17, AKAP8, ING3, BLCAP, MAP2K4, DDX50, CDK12, ADRB2,
HNRNPA0, ESF1, CARD10, PRR16, FOXA2, TCF7L2, DFFB, SNN, SFSWAP, NBPF8, AGO3, SMN2, ECT2, SMTN, ZBTB38, IMP3, SERPINE1, ANKMY2, CHD9, OVCA2, RRAGC, TOR1A, SS18L1, INPP5E, OSER1,
ZNF227, WDHD1, FZD8, LARP4B, UTP14C, RHOB, KIF18B, TAF1B, ZMYM6, GAD1, SF3B4, ADAMTS1, NXT1, ELMO2, TIPIN, LRRC40, GCLC, ZNF571, ACVR1B, TBX2, ZNF654, TSPYL1, TLCD3A, PTPN1, CASP3,
AFAP1, RUBCN, EPS15, ZCCHC10, CDV3, PI4KB, ZBTB10, BUB1, LSG1, CBX4, HECA, NPIPB5, KDM5B, ZNF706, IDI1, INTS6, FNIP1, STK17A, MTF2, PAQR3, IFRD1, CDK2, RASA4B, PPP3CC, KLHL18,
NMT1, PLK4, TRIP6, PPP1R13L, MIR1257, CHORDC1, SHB, EHD1, NAB1, LDLR, CLPX, NUP153, G0S2, BIN3, SAP30, IL4R, WARS2, CRYBG3, ALKBH1, DIMT1, SLC25A44, MKNK1, CASP8, GMEB1, HAS2,
SPART, BORA, CTTN, VDR, SETD1A, PPP2R1B, LIMD1, DHDDS, SIK2, WBP11, TXNDC9, PSMD6, EIF4ENIF1, GRAMD2B, E2F3, PREB, MTREX, H3C10, PDCD4, HBEGF, NCOA3, WEE1, INTS15, RNF139, GTF2H1,
TLE1, ALKBH4, ARL4C, THAP10, VCPIP1, VANGL1, TDP1, ZNF20, MAGOHB, TMPO, BLTP3B, BCL11B, TRAFD1, SPDYE2, CEP170, DST, POLR1G, ZBTB40, CSNK2A1, ZNF273, CCNF, MEF2C, PWP2, ARNT, RCL1,
U2SURP, CUL3, PHF2, ATP2B1, NFKBIL1, SUV39H1, CHST15, WDR47, ZNF587B, DNAJC2, PEX11A, TGIF2, DHX16, LOC100996724, DNTTIP2, POLE2, IQCB1, RDH14, COG2, NUMB, WDR5B, FOXO3, BCL6, LRRC8D, VPS26C,
GNL2, CTR9, ZNF34, FAM174B, NUP37, PCM1, RWDD3, BHLHE41, FNTB, SMYD2, RHOBTB1, H4C2, OSBP, ZNF148, AP5M1, TSPYL5, STARD7, RPL17, DTL, FAM111A, GOSR2, ZNF35, C10orf88, CENPC, FMR1,
TDG, P2RY2, RANBP10, TRAPPC12, BTG2, NAV2, GPR39, PRIM2, EFNA1, RAB33B, METTL1, SPRED2, C2CD2, BLM, KIAA0513, EGLN1, TERF1, GLUL, UBE2H, TRIO, BRPF1, PCDHA1, TRMT13, PIM1, ZNF174,
TOP3A, PPP4R3B, RDH11, CENPQ, PSMC6, CLUH, UBE2C, RNF220, PLAA, ZNF354A, SLBP, UBE2B, RBM25, PPP3R1, BRD2, RPL35A, THAP11, TXNDC15, GMNN, CHFR, SMIM7, CHST7, KCTD7, SFN, LRIF1,
SDAD1, KIZ, CASKIN2, RPAP3, ATXN3, PCYOX1L, NKAPD1, ANKHD1-EIF4EBP3, COL5A2, SMARCA5, HYAL2, GNE, IRF9, SEMA3C, NET1, COPS5, ZNF239, PLA2G15, DUSP3, CDR2, HMGCS1, FBXO28, CMKLR2, KCNJ12, CBFA2T2

Up in PC3 cells (16):
HNRNPD, LARP6, F2RL1, ASPH, TCN1, TAF9B, PABPN1, SUN1, CTH, GTF3C2, RBM14, SLC30A1, DDIT4, LOC157562, KLHL20, DIDO1
